oxamniquine-4006
Homo sapiens, Harmonizome dataset CMAP Signatures of Differentially Expressed Genes for Small Molecules

Set type: small molecule perturbation
Association: gene-small molecule associations by differential expression of gene following small molecule perturbation
Measurement: gene expression by microarray

Increased expression (99):
- A1CF (APOBEC1 complementation factor)
- ADAM23 (ADAM metallopeptidase domain 23)
- ASPN (asporin)
- ASPSCR1 (ASPSCR1 tether for SLC2A4, UBX domain containing)
- BATF (basic leucine zipper ATF-like transcription factor)
- BBC3 (BCL2 binding component 3)
- BEND5 (BEN domain containing 5)
- BMP7 (bone morphogenetic protein 7)
- C1orf54 (chromosome 1 open reading frame 54)
- CAMP (cathelicidin antimicrobial peptide)
- CCR2 (C-C motif chemokine receptor 2)
- CDH6 (cadherin 6)
- CDK13 (cyclin dependent kinase 13)
- CHST8 (carbohydrate sulfotransferase 8)
- CIDEC (cell death inducing DFFA like effector c)
- CLDN10 (claudin 10)
- CNOT4 (CCR4-NOT transcription complex subunit 4)
- CYTH3 (cytohesin 3)
- DIO2 (iodothyronine deiodinase 2)
- DKK3 (dickkopf Wnt signaling pathway inhibitor 3)
- EGOT (eosinophil granule ontogeny transcript)
- EPHB1 (EPH receptor B1)
- FILIP1L (filamin A interacting protein 1 like)
- FNDC4 (fibronectin type III domain containing 4)
- FUZ (fuzzy planar cell polarity protein)
- GAP43 (growth associated protein 43)
- GHRHR (growth hormone releasing hormone receptor)
- GRIK5 (glutamate ionotropic receptor kainate type subunit 5)
- H4C4 (H4 clustered histone 4)
- H4C8 (H4 clustered histone 8)
- HEG1 (heart development protein with EGF like domains 1)
- HFE (homeostatic iron regulator)
- HIPK3 (homeodomain interacting protein kinase 3)
- HPSE2 (heparanase 2 (inactive))
- HUWE1 (HECT, UBA and WWE domain containing E3 ubiquitin protein ligase 1)
- IFFO1 (intermediate filament family orphan 1)
- IL12B (interleukin 12B)
- IL18R1 (interleukin 18 receptor 1)
- IL22 (interleukin 22)
- IL5RA (interleukin 5 receptor subunit alpha)
- IL6ST (interleukin 6 cytokine family signal transducer)
- INPP4A (inositol polyphosphate-4-phosphatase type I A)
- IQCK (IQ motif containing K)
- JAK2 (Janus kinase 2)
- KIAA0319L (KIAA0319 like)
- KIR2DL3 (killer cell immunoglobulin like receptor, two Ig domains and long cytoplasmic tail 3)
- KITLG (KIT ligand)
- LIMD1 (LIM domain containing 1)
- LIMD2 (LIM domain containing 2)
- LOXL3 (lysyl oxidase like 3)
- LPCAT4 (lysophosphatidylcholine acyltransferase 4)
- LY6G6C (lymphocyte antigen 6 family member G6C)
- MAPK11 (mitogen-activated protein kinase 11)
- MDM4 (MDM4 regulator of p53)
- MFAP3L (microfibril associated protein 3 like)
- MGAT5 (alpha-1,6-mannosylglycoprotein 6-beta-N-acetylglucosaminyltransferase)
- MUC5B (mucin 5B, oligomeric mucus/gel-forming)
- MUC7 (mucin 7, secreted)
- MYOZ1 (myozenin 1)
- NCF4 (neutrophil cytosolic factor 4)
- NCLN (nicalin)
- NDNF (neuron derived neurotrophic factor)
- NLE1 (notchless homolog 1)
- NPY (neuropeptide Y)
- PAPPA2 (pappalysin 2)
- PDPR (pyruvate dehydrogenase phosphatase regulatory subunit)
- PHF1 (PHD finger protein 1)
- PHTF2 (putative homeodomain transcription factor 2)
- PRORP (protein only RNase P catalytic subunit)
- RALGPS2 (Ral GEF with PH domain and SH3 binding motif 2)
- RB1 (RB transcriptional corepressor 1)
- RBFA (ribosome binding factor A)
- RFXAP (regulatory factor X associated protein)
- RTN1 (reticulon 1)
- S1PR1 (sphingosine-1-phosphate receptor 1)
- SCNN1A (sodium channel epithelial 1 subunit alpha)
- SEC14L5 (SEC14 like lipid binding 5)
- SEMA4A (semaphorin 4A)
- SEMA7A (semaphorin 7A (JohnMiltonHagen blood group))
- SHMT1 (serine hydroxymethyltransferase 1)
- SLC25A4 (solute carrier family 25 member 4)
- SOS2 (SOS Ras/Rho guanine nucleotide exchange factor 2)
- SPACA1 (sperm acrosome associated 1)
- SPATA6 (spermatogenesis associated 6)
- SRSF1 (serine and arginine rich splicing factor 1)
- SULT1C2 (sulfotransferase family 1C member 2)
- SYCP2 (synaptonemal complex protein 2)
- SYNE3 (spectrin repeat containing nuclear envelope family member 3)
- TBC1D22A (TBC1 domain family member 22A)
- TCF3 (transcription factor 3)
- TFCP2L1 (transcription factor CP2 like 1)
- TNFSF4 (TNF superfamily member 4)
- TRPC1 (transient receptor potential cation channel subfamily C member 1)
- TUBA3C (tubulin alpha 3c)
- VIPR2 (vasoactive intestinal peptide receptor 2)
- WNK1 (WNK lysine deficient protein kinase 1)
- WT1-AS (WT1 antisense RNA)
- YTHDC2 (YTH N6-methyladenosine RNA binding protein C2)
- ZBED4 (zinc finger BED-type containing 4)

Decreased expression (97):
- BST1 (bone marrow stromal cell antigen 1)
- PLXNB3 (plexin B3)
- PARP3 (poly(ADP-ribose) polymerase family member 3)
- H2AC13 (H2A clustered histone 13)
- ZNF862 (zinc finger protein 862)
- SARM1 (sterile alpha and TIR motif containing 1)
- CNGB3 (cyclic nucleotide gated channel subunit beta 3)
- OSMR (oncostatin M receptor)
- PEX26 (peroxisomal biogenesis factor 26)
- EXOC6B (exocyst complex component 6B)
- MBL1P (mannose binding lectin 1, pseudogene)
- SAYSD1 (SAYSVFN motif domain containing 1)
- KPNA5 (karyopherin subunit alpha 5)
- FAM53B (family with sequence similarity 53 member B)
- OBSCN (obscurin, cytoskeletal calmodulin and titin-interacting RhoGEF)
- PLD3 (phospholipase D family member 3)
- HIVEP3 (HIVEP zinc finger 3)
- MLYCD (malonyl-CoA decarboxylase)
- LOC100286895 (cell division cycle 27 homolog pseudogene)
- SMR3A (submaxillary gland androgen regulated protein 3A)
- ST3GAL5 (ST3 beta-galactoside alpha-2,3-sialyltransferase 5)
- MICAL1 (microtubule associated monooxygenase, calponin and LIM domain containing 1)
- TIGD6 (tigger transposable element derived 6)
- GRAMD1C (GRAM domain containing 1C)
- ELOA2 (elongin A2)
- BTF3P11 (basic transcription factor 3 pseudogene 11)
- PMCHL1 (pro-melanin concentrating hormone like 1 (pseudogene))
- MTSS2 (MTSS I-BAR domain containing 2)
- DDX6 (DEAD-box helicase 6)
- MTNAP1 (mitochondrial nucleoid associated protein 1)
- GUCY1A2 (guanylate cyclase 1 soluble subunit alpha 2)
- VGLL3 (vestigial like family member 3)
- FBXL15 (F-box and leucine rich repeat protein 15)
- TRIM25 (tripartite motif containing 25)
- ITGAL (integrin subunit alpha L)
- C1RL (complement C1r subcomponent like)
- CIDEB (cell death inducing DFFA like effector b)
- ARC (activity regulated cytoskeleton associated protein)
- DLK2 (delta like non-canonical Notch ligand 2)
- KRT33A (keratin 33A)
- TAGLN3 (transgelin 3)
- EPN1 (epsin 1)
- CLDN14 (claudin 14)
- NT5M (5',3'-nucleotidase, mitochondrial)
- MRNIP (MRN complex interacting protein)
- BTBD2 (BTB domain containing 2)
- HOXB9 (homeobox B9)
- ZNF528 (zinc finger protein 528)
- ERN2 (endoplasmic reticulum to nucleus signaling 2)
- TBC1D8B (TBC1 domain family member 8B)
- LPAR4 (lysophosphatidic acid receptor 4)
- PPP2R3B (protein phosphatase 2 regulatory subunit B''beta)
- KIRREL1 (kirre like nephrin family adhesion molecule 1)
- FANCE (FA complementation group E)
- MNMIP1 (manchette microtubule inner protein 1)
- TPRA1 (transmembrane protein adipocyte associated 1)
- CIAO3 (cytosolic iron-sulfur assembly component 3)
- PRPH (peripherin)
- PRB3 (proline rich protein BstNI subfamily 3)
- PRR7 (proline rich 7, synaptic)
- LRRC15 (leucine rich repeat containing 15)
- SLC6A9 (solute carrier family 6 member 9)
- RHOBTB2 (Rho related BTB domain containing 2)
- TMEM121 (transmembrane protein 121)
- TESPA1 (thymocyte expressed, positive selection associated 1)
- AGO4 (argonaute RISC component 4)
- ACYP2 (acylphosphatase 2)
- IRAK4 (interleukin 1 receptor associated kinase 4)
- PIM2 (Pim-2 proto-oncogene, serine/threonine kinase)
- RGCC (regulator of cell cycle)
- CYB5R2 (cytochrome b5 reductase 2)
- RNPEPL1 (arginyl aminopeptidase like 1)
- NID2 (nidogen 2)
- CDON (cell adhesion associated, oncogene regulated)
- BTBD8 (BTB domain containing 8)
- RPL23AP32 (ribosomal protein L23a pseudogene 32)
- SLC25A21 (solute carrier family 25 member 21)
- RNF126P1 (ring finger protein 126 pseudogene 1)
- TSNAXIP1 (translin associated factor X interacting protein 1)
- PDE6B (phosphodiesterase 6B)
- CREB5 (cAMP responsive element binding protein 5)
- C1orf159 (chromosome 1 open reading frame 159)
- TNFSF12 (TNF superfamily member 12)
- ONECUT2 (one cut homeobox 2)
- HSPB6 (heat shock protein family B (small) member 6)
- MYO1F (myosin IF)
- C9orf40 (chromosome 9 open reading frame 40)
- EFNB1 (ephrin B1)
- ALOX12 (arachidonate 12-lipoxygenase, 12S type)
- ZC3H12A (zinc finger CCCH-type containing 12A)
- APOC4 (apolipoprotein C4)
- ERO1B (endoplasmic reticulum oxidoreductase 1 beta)
- FRS3 (fibroblast growth factor receptor substrate 3)
- MN1 (MN1 proto-oncogene, transcriptional regulator)
- CUZD1 (CUB and zona pellucida like domains 1)
- HOXC10 (homeobox C10)
- POMT2 (protein O-mannosyltransferase 2)
